Organism: Homo sapiens
Source: Enrichr library LINCS L1000 Chem Pert
Set type: genes differentially expressed after treatment with a drug or compound
Resource: https://clue.io/

Up-regulated or higher (32):
SIRT3, CYLD, PRDX6, CENPC, CAPRIN1, EML3, PHGDH, AURKA, MTHFD2, HSPH1, DICER1, DVL1, IGHM, ZXDC, MELK, BSPRY, HFE, ATG4B, ERBIN, ZC3H7B, FNBP1, TAPBPL, ZNF586, COL11A2, ABCA5,
RRP1B, GJB3, COL16A1, HSP90B1, KLHL21, NREP, ABCA6

Down-regulated or lower (17):
- AKTIP (AKT interacting protein)
- ANXA11 (annexin A11)
- ARHGAP35 (Rho GTPase activating protein 35)
- ARL3 (ARF like GTPase 3)
- ARPP19 (cAMP regulated phosphoprotein 19)
- BCL7A (BAF chromatin remodeling complex subunit BCL7A)
- EPHB1 (EPH receptor B1)
- FOXJ3 (forkhead box J3)
- HEMK1 (HemK methyltransferase 1, mitochondrial release factors N(5)-glutamine)
- HMGN2 (high mobility group nucleosomal binding domain 2)
- KCNMA1 (potassium calcium-activated channel subfamily M alpha 1)
- MYC (MYC proto-oncogene, bHLH transcription factor)
- NAV2 (neuron navigator 2)
- NRSN2 (neurensin 2)
- NRTN (neurturin)
- PLK1 (polo like kinase 1)
- PPP1R14B (protein phosphatase 1 regulatory inhibitor subunit 14B)

Gene set: CPC006 VCAP 6H-BRD-K81473043-0.35
